Organism: Homo sapiens
Source: Enrichr library LINCS L1000 Chem Pert
Set type: genes differentially expressed after treatment with a drug or compound
Resource: https://clue.io/

Up-regulated or higher (179):
ZNF862, CAPRIN1, ABCA5, FGF6, MATR3, REG1CP, FAM53C, DPM2, IER3IP1, GPR137, DGCR11, FOXF1, CARMIL1, DEXI, CCNC, CNPY2, KCNK10, ADCYAP1, DEPDC1, SPDL1, CLDN7, EED, ATP2B1, ASAP2, CAPN10,
ADCK2, AKIRIN2-AS1, CHML, NRP1, CLIP1, ZSWIM1, ELAC2, DNAJC6, ATP6V0E1, PPAN, TLCD3A, ANXA4, PRCP, BAZ2A, CCDC59, PPP2R5C, IFT81, CD86, EGFR, DENND1C, CCL18, BHLHE40, SLC30A3, BATF, CYP1A1,
LOC100505650, ATP1B2, FCER1G, TCF12, DPYSL3, KNL1, BAG4, ACAP1, CACNG5, AASS, CDKN2D, GOLGA1, AMDHD2, AMACR, PRKG1, CSF1, OXA1L, FDFT1, GLRX3, APOO, ATP6V1E1, HCG4B, ATXN2L, ZXDC, ZC3H7B,
ARL6IP1, C1orf54, ARID5B, ATRX, CASKIN2, ENDOU, IQGAP1, NABP1, CTRL, PPP2R5B, UTP14A, RBCK1, DHTKD1, SFN, AK2, GADD45A, ARID3B, CACNG4, NPRL3, DDX28, APOA1, CFH, CHMP1B, CACNA2D2, NMT1,
NEMP1, NOTCH1, BCL10, FAM234B, PKP3, TWF2, PAGR1, ARHGAP28, CR2, LAP3, ELAC1, CCND2, F8, ALOX5AP, PRC1, ZSCAN5A, CDK10, TBC1D1, KCNJ1, CHI3L1, PTPRF, AMZ2, CDK13, NUDT21, ZNF91,
PWP1, GP9, SPAG7, NPR2, SFI1, CCKAR, JPT2, CDC14A, ZKSCAN5, CALU, ADAMTS7, ZWINT, ANKRD12, GTF2E2, KIF14, HUS1, CSNK2A1, HOMER2, KCNK1, KRT5, C11orf71, PTGDR, TAF1A, GPR107, COL10A1,
ZWILCH, CCNF, AKR1A1, AIRIM, P2RY2, POU5F1P4, ITGA2B, EPHB2, BNIP3, KIRREL1, CEP104, ZSCAN2, CLN3, CDK16, FBXW10B, SNX6, ATG12, ECEL1, PRRC2C, ZSCAN18, DNASE1L1, DPYSL4, ZXDB, RAD50, CRBN,
CD81, ERBIN, DNAI2, HNF4G

Down-regulated or lower (103):
- ALDH18A1 (aldehyde dehydrogenase 18 family member A1)
- ALPK3 (alpha kinase 3)
- GYPA (glycophorin A (MNS blood group))
- ARNT (aryl hydrocarbon receptor nuclear translocator)
- ACAA1 (acetyl-CoA acyltransferase 1)
- ALDH9A1 (aldehyde dehydrogenase 9 family member A1)
- FSD1 (fibronectin type III and SPRY domain containing 1)
- DCSTAMP (dendrocyte expressed seven transmembrane protein)
- GJB3 (gap junction protein beta 3)
- MPC2 (mitochondrial pyruvate carrier 2)
- KRIT1 (KRIT1 ankyrin repeat containing)
- LYRM1 (LYR motif containing 1)
- CXXC4 (CXXC finger protein 4)
- NT5DC2 (5'-nucleotidase domain containing 2)
- ZNF586 (zinc finger protein 586)
- COPB2 (coat protein complex I subunit beta 2)
- XRCC4 (X-ray repair cross complementing 4)
- DDX47 (DEAD-box helicase 47)
- PSMB10 (proteasome 20S subunit beta 10)
- FHL1 (four and a half LIM domains 1)
- FER (FER tyrosine kinase)
- ZP2 (zona pellucida glycoprotein 2)
- ZRSR2 (zinc finger CCCH-type, RNA binding motif and serine/arginine rich 2)
- PPP1R14B (protein phosphatase 1 regulatory inhibitor subunit 14B)
- HTR3A (5-hydroxytryptamine receptor 3A)
- TERF2IP (TERF2 interacting protein)
- LOC79999
- TAT (tyrosine aminotransferase)
- NPEPL1 (aminopeptidase like 1)
- ACAT1 (acetyl-CoA acetyltransferase 1)
- FEV (FEV transcription factor, ETS family member)
- BLMH (bleomycin hydrolase)
- H2BC8 (H2B clustered histone 8)
- GOLT1B (golgi transport 1B)
- MTCL1 (microtubule crosslinking factor 1)
- GNL3L (G protein nucleolar 3 like)
- HS3ST3A1 (heparan sulfate-glucosamine 3-sulfotransferase 3A1)
- AK2 (adenylate kinase 2)
- DICER1 (dicer 1, ribonuclease III)
- PCLAF (PCNA clamp associated factor)
- ZPBP (zona pellucida binding protein)
- SESN1 (sestrin 1)
- CCNB2 (cyclin B2)
- PAK6 (p21 (RAC1) activated kinase 6)
- ZSCAN12 (zinc finger and SCAN domain containing 12)
- ZNF839 (zinc finger protein 839)
- PIP4K2A (phosphatidylinositol-5-phosphate 4-kinase type 2 alpha)
- DTX2 (deltex E3 ubiquitin ligase 2)
- COIL (coilin)
- SLC19A4P (solute carrier family 19 member 4, pseudogene)
- ZNHIT1 (zinc finger HIT-type containing 1)
- CDK1 (cyclin dependent kinase 1)
- NOSIP (nitric oxide synthase interacting protein)
- TIAM1 (TIAM Rac1 associated GEF 1)
- CENPC (centromere protein C)
- COPS8 (COP9 signalosome subunit 8)
- HUNK (hormonally up-regulated Neu-associated kinase)
- CD24 (CD24 molecule)
- CTSE (cathepsin E)
- IPO13 (importin 13)
- ZNF93 (zinc finger protein 93)
- GNRHR (gonadotropin releasing hormone receptor)
- BMP7 (bone morphogenetic protein 7)
- ZZZ3 (zinc finger ZZ-type containing 3)
- CSNK1A1 (casein kinase 1 alpha 1)
- NRAS (NRAS proto-oncogene, GTPase)
- ANKRD2 (ankyrin repeat domain 2)
- WASHC4 (WASH complex subunit 4)
- HK1 (hexokinase 1)
- ZNRF4 (zinc and ring finger 4)
- RFC2 (replication factor C subunit 2)
- TEAD3 (TEA domain transcription factor 3)
- C3 (complement C3)
- ALDOA (aldolase, fructose-bisphosphate A)
- JMJD7 (jumonji domain containing 7)
- ZSCAN16 (zinc finger and SCAN domain containing 16)
- LIMK2 (LIM domain kinase 2)
- CD320 (CD320 molecule)
- POLR1HASP (POLR1H antisense, pseudogene)
- GABPB1-IT1 (GABPB1 intronic transcript)
- ZYX (zyxin)
- SOS2 (SOS Ras/Rho guanine nucleotide exchange factor 2)
- NR4A3 (nuclear receptor subfamily 4 group A member 3)
- ZZEF1 (zinc finger ZZ-type and EF-hand domain containing 1)
- CLEC1B (C-type lectin domain family 1 member B)
- CDK9 (cyclin dependent kinase 9)
- AGL (amylo-alpha-1,6-glucosidase and 4-alpha-glucanotransferase)
- CYP2E1 (cytochrome P450 family 2 subfamily E member 1)
- MNAT1 (MNAT1 component of CDK activating kinase)
- TRIB3 (tribbles pseudokinase 3)
- ZNF84 (zinc finger protein 84)
- NPRL3 (NPR3 like, GATOR1 complex subunit)
- LILRB3 (leukocyte immunoglobulin like receptor B3)
- KXD1 (KxDL motif containing 1)
- CLEC2B (C-type lectin domain family 2 member B)
- LHX1 (LIM homeobox 1)
- FUT1 (fucosyltransferase 1 (H blood group))
- GFI1 (growth factor independent 1 transcriptional repressor)
- CYP2W1 (cytochrome P450 family 2 subfamily W member 1)
- COL6A1 (collagen type VI alpha 1 chain)
- EML3 (EMAP like 3)
- GNAT1 (G protein subunit alpha transducin 1)
- NHLRC2 (NHL repeat containing 2)

Gene set: CPC018 MCF7 6H-strophanthidin-10.0
